Set: Trametinib_A-427
Species: Homo sapiens
Database: Harmonizome dataset Tahoe Therapeutics Tahoe 100M Perturbation Atlas
Description: Trametinib perturbation in A-427 cell line (Tahoe Therapeutics)
Set type: drug perturbation
Association: gene-drug perturbation associations by differential expression of gene following drug perturbation
Measurement: gene expression by RNA-seq

Increased expression (100):
TENM3, NLGN1, ERBB4, AREG, SLC2A3, CRISPLD1, EEF2, ALDH1A1, PCBP2, CPOX, MED13L, SNCA, EGLN1, CALR, EPHA6, RPL3, ATP5F1B, PABPC1, PDGFC, PTMS, TMEM41B, CXADR, EPHA5, OXR1, MGAT4C,
CDK6, NRXN3, HNRNPA1, TMSB10, PDK4, MPG, POTEF, AXIN2, CNRIP1, POLR2A, EEF1A1, VMP1, SEMA3A, FLNA, TXNRD1, SEMA3C, RAB6A, RTN4, PRKCI, SYT1, RPS12, TGM2, PRR16, ITGBL1, CMIP,
XPO1, FSTL5, KLHL24, ARRDC3, TPI1, MLLT10, ZBTB20, NCAPD2, P4HA1, YBX1, CTNNA1, CHD1, HDAC9, GNAI1, NCEH1, KMT2D, CLDND1, CCNL1, PCM1, ARID1A, GABARAPL1, EIF4B, NPEPPS, NCOR2, SREK1,
CEP70, HNRNPH1, SSRP1, ATP9A, BCAS3, NCOA1, PRRC2C, PLEC, FXR1, HUWE1, DCAF6, HNRNPH3, GASK1B, EGLN3, TAF15, BCL6, HNRNPA3, MARS1, KDM6A, PRRC2A, PABPN1, CASC3, HSPB1, SS18, PFN1

Decreased expression (100):
HMGA2, SERPINB2, HSP90AA1, PCDH7, DCBLD2, EHBP1, ASPH, HSPA5, HSP90B1, CUBN, BCHE, BIRC3, TAS2R14, VIM, NHSL1, MTAP, ZNF804A, NAP1L1, INTS6, MYL12A, CANX, TPT1, TM4SF1, STARD4, ITGB1,
GAPDH, TFPI, RAB7A, AP3B1, PTGES3, ITGA2, ADIPOR2, MYL12B, LRPPRC, KCNQ5, SLC38A1, SLC38A2, H1-0, ERO1A, NAV3, AKAP12, RPS27A, PITPNC1, CLDN1, HSPD1, PTMA, TMEM123, VDAC1, EIF4G3, NF1,
NUFIP2, PRKDC, MMP12, USP53, NPM1, MSRB3, LRRC23, SCD, NIPBL, MARCHF4, HSPH1, ACTR2, EGR1, SPRED2, IMMP2L, BZW1, IFIH1, OSBPL8, BIRC6, ABI2, SPDYA, SRGAP1, CCT4, EIF1, STAU1,
RAI14, UBE2E2, LARP4B, TPM4, CUX1, GPHN, ZNF407, CCDC47, WDR45B, RASAL2, PGK1, AHNAK, RAPGEF6, LARS1, MBD5, INTS4, CCND1, RPS24, ARPC2, LMAN1, HMGA1, SNX14, RERE, ASH1L, AEBP2
